Set: TAF1
Species: Homo sapiens
Database: Harmonizome dataset LINCS L1000 CMAP CRISPR Knockout Consensus Signatures
Description: TAF1 RNA polymerase II, TATA box binding protein (TBP)-associated factor, 250kDa. Initiation of transcription by RNA polymerase II requires the activities of more than 70 polypeptides. The protein that coordinates these activities is the basal transcription factor TFIID, which binds to the core promoter to position the polymerase properly, serves as the scaffold for assembly of the remainder of the transcription complex, and acts as a channel for regulatory signals. TFIID is composed of the TATA-binding protein (TBP) and a group of evolutionarily conserved proteins known as TBP-associated factors or TAFs. TAFs may participate in basal transcription, serve as coactivators, function in promoter recognition or modify general transcription factors (GTFs) to facilitate complex assembly and transcription initiation. This gene encodes the largest subunit of TFIID. This subunit binds to core promoter sequences encompassing the transcription start site. It also binds to activators and other transcriptional regulators, and these interactions affect the rate of transcription initiation. This subunit contains two independent protein kinase domains at the N- and C-terminals, but also possesses acetyltransferase activity and can act as a ubiquitin-activating/conjugating enzyme. Mutations in this gene result in Dystonia 3, torsion, X-linked, a dystonia-parkinsonism disorder. Alternative splicing of this gene results in multiple transcript variants. This gene is part of a complex transcription unit (TAF1/DYT3), wherein some transcript variants share exons with TAF1 as well as additional downstream DYT3 exons. [provided by RefSeq, Oct 2013] (NCBI Entrez Gene Database, 6872)
Link: https://ncbi.nlm.nih.gov/gene/6872
Set type: gene perturbation
Association: gene-gene associations by differential expression of gene A following perturbation of gene B
Measurement: gene expression by L1000 assay

Increased expression (249):
POSTN, HTATIP2, SLC4A4, CXCL5, HSPB8, SPP1, KYNU, CXCL8, PAPSS2, S100P, RBM47, GPX2, SORBS3, GPRC5A, MGLL, RGS4, ABCC3, TMEM176B, CYP1B1, NDRG1, ANXA4, ANXA5, ACOT9, GAP43, TSPAN8,
IKBKE, HOMER1, HOPX, KCNJ16, CDKN1A, DAPK1, DPYSL2, NCOR2, ASCL1, EGR2, ADGRG1, PLK1, ANKRD10, ETV5, SMC1A, MAGEA3, SLC1A1, TUBB2B, EEF1A2, CXCL2, WEE1, SPINK1, PKM, NRCAM, SDC4,
FBP1, ABCG2, PPFIBP2, RTN2, CLDN10, LPCAT1, CRYAB, PHLDA2, PROM1, TLR4, FABP7, HSD17B11, PALLD, STC1, RAB9A, LRP4, DMTF1, PIR, SKAP2, ATP8A1, PMP22, IRAG2, PBX3, UGDH, MVP,
SPATA20, SASH1, LIF, KCNAB2, AGR2, CLU, S100A11, GNA14, ETNK1, PNMA2, EREG, TSPAN1, EPS8, SPATS2L, CNDP2, NAMPT, ARL14, SERPINE1, OBSL1, RIN2, MT1M, ASAP2, CCN2, HLA-DPA1, GLDC,
FXYD2, CPT1A, CTSC, CH25H, CPM, ASXL2, CMAHP, TMT1A, C3orf52, OFD1, ZEB2, SCNN1B, COXFA4L2, SLC20A1, TNFAIP2, MICAL1, SAT1, GPR137B, RTN4, USP11, IL2RG, NOTCH2, RNF128, BHLHE41, S100A10,
GCNT3, TMEM176A, BATF3, FAR2, IGF2BP3, ATP1A1, CAST, CXCL14, BGN, PTPRN2, SWAP70, PLCE1, ANGPTL4, GLIPR1, FCGBP, SLC38A1, PFKP, ADCY7, NELL2, VAMP8, SPRY2, VDAC1, GOLGA8H, AKR1B1, SLC67A1,
BCAS1, ME3, DDIT3, SEL1L3, ARPC1B, AKAP13, EPHA3, APOD, TGFA, AOC1, IGF1R, GAREM1, H2BC12, DHRS2, MET, ANK3, PDE4DIP, ALDH7A1, PLPP3, AKR1C1, XYLT1, COG7, RNF13, BAG2, SYT1,
ACSL1, SQSTM1, DNAJB6, TAGLN2, SULT1C2, TNFRSF21, TP53I3, PCSK1N, SOAT1, STS, APOLD1, EMP1, SERPINA3, SMS, CALCA, RGS16, MUC5B, GPI, BICC1, AKR1B10, PMP2, MYBPC1, CNR1, NES, WSB2,
DIO2, TARBP1, TYMP, KIF5C, AVIL, ATP5MC1, AKAP12, LHFPL2, PYROXD1, PODXL, LITAF, DST, ACTC1, YTHDF1, KRT7, SPRED2, RCAN1, SLC39A8, UST, RELB, SCRG1, SPAG9, ACTN4, FSCN1, SERPINB6,
B4GALT4, TNNC1, PRPS2, LAMA2, SALL1, MAGEA1, CIB1, NPAS2, ZBTB35, PMAIP1, VNN1, DKK1, ABLIM1, SLAMF7, RBM34, GOLT1B, SLC38A6, RAP1GAP2, BAMBI, TCIM, BIRC3, PLS1, LY75, PAK1

Decreased expression (249):
GNAS RPS4Y1 S100A8 PCNA PRKAR2B IFITM3 IFITM1 GJA1 SCGB1D2 HBD PRDX2 ESR1 NXN EIF5A OLFM4 NMU CD200 G0S2 LRIG1 PCLAF SCGB2A1 ZFP36L1 SERPINB2 KDM5D TAL1
PCK1 PLA2G4A S100A9 MS4A3 LSM5 CPA3 ITGA6 CLC RGCC CNN3 HOXB2 KLK5 CSTA EIF1AY PLN IFI27 COBLL1 CHKB VTCN1 SOX17 NUSAP1 CKAP4 APOA1 IFITM2 CD40
RNF130 MNDA CRABP2 MEIS1 LTB MPO CCND2 HACD3 GINS1 H1-0 GARS1 PDP1 SPARC NIBAN1 WT1 LOXL1 ZFPM2 HCRT CKS2 KRT5 CXCL12 CASP2 S100A14 KRT13 TYMS
IFI16 PNMA8A TMEM230 FBXO21 IFI6 ARID5B ALOX5 EXT1 REG3A MMP8 RANBP1 E2F2 CEACAM8 CLCA2 MYH10 MDK PDCD4 FGFR2 KLK10 COL1A2 LEF1 SLC25A14 SOX11 TACSTD2 NPM3
AADAC PCP4 EHF ARG2 SMARCA1 BPHL CELSR1 FST ITGAE SCGB2A2 RAD23B NPTX1 AHSP CTSZ GPR161 GGH SLC25A46 GALNT6 PRG2 CXCL10 PITX1 PTGER3 BEX4 MYB ARID4A
SSX2IP DEFA4 APOB TUBB2A RCN2 NFE2 MMP11 IDH3B RFC2 HMGB2 ELP1 FABP4 EIF2S3 GNA11 LGR5 MOK IDI1 PANK2 RIPK4 KRT6A SPON2 MAGOH TFR2 KLK8 KIF20A
CYP4F3 APEX1 NDUFB6 ALAS2 ACSM3 CALD1 JCHAIN RPS6KA5 MARCHF8 PXDN MME HBBP1 TRIB3 RBM38 TMEM14B DHCR7 WLS LAPTM4B CALML3 ZSCAN31 HHEX MCM6 APOM CCDC85B SRP9
TRMT112 UBE2G1 GALNT3 KLK7 ZSCAN18 DHRS1 UBE2J1 PIP CAMP MUC16 DEFA5 RRS1 ANP32A BPI ATP5MJ PLA2G12A SLC24A3 CETN2 EMX2 ROGDI LSM2 IL1RN SKP2 FCN1 TPM4
TSPAN5 NINL UXT DNAJC9 MBOAT2 MSMO1 MTMR1 CD36 HEBP2 DIPK1A RAI2 MTARC1 HIRA COL3A1 PLP2 PCCB COL4A5 LTF FAM114A1 ESRP1 CEP70 MKNK2 NDUFA7 PTGIS NHS
RAPSN HAT1 CXCL11 RNASE2 ZNF91 LPAR6 IGFBP5 GPR87 TLE4 SLC16A1 ST6GALNAC5 SPRR1B HACD1 MGAM CROCCP2 LPAR3 CPS1 SH3BP4 DCT ECHDC3 CDC7 PRR15L GPSM2 SERPIND1
